Gene set: Mitoxantrone (dihydrochloride)_HepG2/C3A
Species: Homo sapiens
Database: Harmonizome dataset Tahoe Therapeutics Tahoe 100M Perturbation Atlas
Description: Mitoxantrone (dihydrochloride) perturbation in HepG2/C3A cell line (Tahoe Therapeutics)
Set type: drug perturbation
Association: gene-drug perturbation associations by differential expression of gene following drug perturbation
Measurement: gene expression by RNA-seq

Increased expression (100):
- SERPINA1 (serpin family A member 1)
- ERRFI1 (ERBB receptor feedback inhibitor 1)
- SAMD4A (sterile alpha motif domain containing 4A)
- DSPP (dentin sialophosphoprotein)
- PDLIM5 (PDZ and LIM domain 5)
- HIVEP2 (HIVEP zinc finger 2)
- PLCB1 (phospholipase C beta 1)
- PLOD2 (procollagen-lysine,2-oxoglutarate 5-dioxygenase 2)
- VCL (vinculin)
- SVIL (supervillin)
- DST (dystonin)
- DCBLD2 (discoidin, CUB and LCCL domain containing 2)
- FAM107B (family with sequence similarity 107 member B)
- ANKRD1 (ankyrin repeat domain 1)
- VMP1 (vacuole membrane protein 1)
- ITGA2 (integrin subunit alpha 2)
- EXT1 (exostosin glycosyltransferase 1)
- ITGAV (integrin subunit alpha V)
- GPC6 (glypican 6)
- FAT1 (FAT atypical cadherin 1)
- LPP (LIM domain containing preferred translocation partner in lipoma)
- ASAP2 (ArfGAP with SH3 domain, ankyrin repeat and PH domain 2)
- CRIM1 (cysteine rich transmembrane BMP regulator 1)
- DLC1 (DLC1 Rho GTPase activating protein)
- SLC38A2 (solute carrier family 38 member 2)
- TRIO (trio Rho guanine nucleotide exchange factor)
- LRMDA (leucine rich melanocyte differentiation associated)
- LIMS1 (LIM zinc finger domain containing 1)
- MAML2 (mastermind like transcriptional coactivator 2)
- ITGB1 (integrin subunit beta 1)
- GK (glycerol kinase)
- NEDD9 (neural precursor cell expressed, developmentally down-regulated 9)
- MBNL2 (muscleblind like splicing regulator 2)
- SERPINE1 (serpin family E member 1)
- MYH9 (myosin heavy chain 9)
- SPTBN1 (spectrin beta, non-erythrocytic 1)
- TPM1 (tropomyosin 1)
- HSP90AB1 (heat shock protein 90 alpha family class B member 1)
- CEMIP2 (cell migration inducing hyaluronidase 2)
- ENAH (ENAH actin regulator)
- MACF1 (microtubule actin crosslinking factor 1)
- ZNF644 (zinc finger protein 644)
- RASA2 (RAS p21 protein activator 2)
- PAWR (pro-apoptotic WT1 regulator)
- LMCD1 (LIM and cysteine rich domains 1)
- LCOR (ligand dependent nuclear receptor corepressor)
- KYNU (kynureninase)
- SLC2A3 (solute carrier family 2 member 3)
- DIAPH1 (diaphanous related formin 1)
- FERMT2 (FERM domain containing kindlin 2)
- MBNL1 (muscleblind like splicing regulator 1)
- SRGAP1 (SLIT-ROBO Rho GTPase activating protein 1)
- KIF1B (kinesin family member 1B)
- AFF1 (ALF transcription elongation factor 1)
- GRB10 (growth factor receptor bound protein 10)
- ATXN1 (ataxin 1)
- WWC2 (WW and C2 domain containing 2)
- ARIH1 (ariadne RBR E3 ubiquitin protein ligase 1)
- PALLD (palladin, cytoskeletal associated protein)
- DOCK4 (dedicator of cytokinesis 4)
- SMURF2 (SMAD specific E3 ubiquitin protein ligase 2)
- C3 (complement C3)
- RAD51B (RAD51 paralog B)
- STK17A (serine/threonine kinase 17a)
- SDC4 (syndecan 4)
- ELL2 (elongation factor for RNA polymerase II 2)
- FMNL2 (formin like 2)
- INTS6 (integrator complex subunit 6)
- CLIC4 (CLIC family member 4)
- FILIP1L (filamin A interacting protein 1 like)
- KRT23 (keratin 23)
- DIP2B (DIP2 acetate--CoA ligase B (putative))
- TCIM (transcriptional and immune response regulator)
- SEPTIN9 (septin 9)
- IGF2BP2 (insulin like growth factor 2 mRNA binding protein 2)
- UBASH3B (ubiquitin associated and SH3 domain containing B)
- NPAS2 (neuronal PAS domain protein 2)
- MYO1E (myosin IE)
- SMYD3 (SET and MYND domain containing 3)
- LRRTM4 (leucine rich repeat transmembrane neuronal 4)
- CAPZB (capping actin protein of muscle Z-line subunit beta)
- EEF1A1 (eukaryotic translation elongation factor 1 alpha 1)
- SERPINA3 (serpin family A member 3)
- IMMP2L (inner mitochondrial membrane peptidase subunit 2)
- PICALM (phosphatidylinositol binding clathrin assembly protein)
- DUSP16 (dual specificity phosphatase 16)
- GPAM (glycerol-3-phosphate acyltransferase, mitochondrial)
- APLP2 (amyloid beta precursor like protein 2)
- TMEM181 (transmembrane protein 181)
- RAI14 (retinoic acid induced 14)
- MCU (mitochondrial calcium uniporter)
- SMAD3 (SMAD family member 3)
- USP34 (ubiquitin specific peptidase 34)
- DNAH17 (dynein axonemal heavy chain 17)
- CUL3 (cullin 3)
- EIF3A (eukaryotic translation initiation factor 3 subunit A)
- ACTR3 (actin related protein 3)
- ERO1A (endoplasmic reticulum oxidoreductase 1 alpha)
- KIZ (kizuna centrosomal protein)
- PSME4 (proteasome activator subunit 4)

Decreased expression (100):
TPT1, MDM2, GPC3, RPS24, TMSB10, TM4SF1, IGF2, RPS6, RPL37A, RPS19, RPL35A, ZMYND8, APOA2, RPL23, ACSL4, AKAP12, RPL34, AHSG, TRIM26, PTCHD4, RPLP1, RPS8, RPL9, RPL31, RPS21,
AMBP, CP, A2M, RPLP2, ARID3A, EML4, HMGA1, RPL11, TFPI, RPL26, RPS12, PTMA, LCN2, VPS54, IGFBP1, GAPDH, ISG15, RPL37, RPLP0, NDRG1, GDF15, RPS13, ABTB3, RPL38, CTSB,
OSMR, UBE2D2, ITIH2, SLC6A14, DDX5, TMEM51, ATP1B1, HLA-A, HSPD1, CRLS1, RPS3, GNAS, NPR2, RPS29, H3-3B, FBF1, SLC38A1, S100A9, IFI6, RPS27A, RPL32, FTL, HIF1A, APOE, NCOA7,
RPS6KA3, CNOT2, MIDN, RNF213, IFI27, KDM7A, MAGI2, H1-0, DHRS3, B2M, EGR1, RPL36A, RPS11, RPS27L, RNASET2, RPL30, B4GALT5, RBM39, RPS25, RPL5, S100A6, CFB, COBLL1, INSR, PTPRF
